Gene list: CLEC4M
Species: Homo sapiens
Database: Harmonizome dataset LINCS L1000 CMAP CRISPR Knockout Consensus Signatures
Description: C-type lectin domain family 4, member M. This gene encodes a transmembrane receptor and is often referred to as L-SIGN because of its expression in the endothelial cells of the lymph nodes and liver. The encoded protein is involved in the innate immune system and recognizes numerous evolutionarily divergent pathogens ranging from parasites to viruses, with a large impact on public health. The protein is organized into three distinct domains: an N-terminal transmembrane domain, a tandem-repeat neck domain and C-type lectin carbohydrate recognition domain. The extracellular region consisting of the C-type lectin and neck domains has a dual function as a pathogen recognition receptor and a cell adhesion receptor by binding carbohydrate ligands on the surface of microbes and endogenous cells. The neck region is important for homo-oligomerization which allows the receptor to bind multivalent ligands with high avidity. Variations in the number of 23 amino acid repeats in the neck domain of this protein are common and have a significant impact on ligand binding ability. This gene is closely related in terms of both sequence and function to a neighboring gene (GeneID 30835; often referred to as DC-SIGN or CD209). DC-SIGN and L-SIGN differ in their ligand-binding properties and distribution. Alternative splicing results in multiple variants.[provided by RefSeq, Feb 2009] (NCBI Entrez Gene Database, 10332)
Link: https://ncbi.nlm.nih.gov/gene/10332
Set type: gene perturbation
Association: gene-gene associations by differential expression of gene A following perturbation of gene B
Measurement: gene expression by L1000 assay

Increased expression (250):
IFI6, MX1, IFI44L, IFIT1, KRT23, CXCL8, ISG15, IFI27, IFIT3, ISG20, IFI44, THBS2, HSPA1A, FN1, CXCL12, THBS1, INHBA, RSAD2, F3, HERC6, NT5E, FGF1, S100A10, MX2, SAT1,
ARPP19, GABRP, CDKN1A, OAS2, TM4SF1, OAS3, MAP7, PCDH9, CEACAM1, OPTN, ANK2, S100A8, ATF3, MYBPC1, GNAS, SNAI2, IRF7, NEAT1, GREM1, KRT19, SOX9, HMOX1, CXCL14, C3, SERPINA3,
DCN, HS2ST1, DNAJA3, HTRA1, OAS1, GADD45A, S100P, TRIM22, RIGI, TCN1, NEBL, SFRP4, TIPARP, RUBCNL, SH3GLB1, IFIT2, MEN1, COL10A1, WSB1, ADM, RIPK2, LGALS4, FABP5, AOC1, TUBB2B,
COL11A1, BAMBI, SP100, PHLDA1, ABLIM1, MARCKSL1, RTN2, TNFRSF10B, TGFBR3, SP110, COCH, SCD5, HSPA6, MCL1, GUCY2C, OASL, PARP12, KLK10, TNC, LCP1, GNG5, IFIH1, CRABP1, CRYAB, MMP7,
SRPX, DIO1, PELI1, CEMIP, RFTN1, SCGB2A2, DAXX, EPCAM, GABARAPL1, XPO7, SERPINB2, KLF6, PADI2, CXCL5, CTSD, IPO13, DDIT3, PECR, RELB, MYO1C, BCL2A1, TNIK, MMP11, PERP, RBMS1,
NPEPL1, RAB29, NRCAM, BCAS1, H2AC6, STAT1, AZGP1, LIF, LAMB1, PLPPR4, MFAP3L, FXYD3, TRIM29, CLIC5, IL1RN, IRF9, ABAT, IL17RB, TSPAN8, DPEP1, ZFP36, TNFRSF12A, PLEKHB1, PHYH, CHRNA3,
MYO6, COL6A3, SPATS2L, OPHN1, DKK3, TRPS1, TFPI2, EEIG1, RUNX1, CAPN3, NAMPT, USP18, RET, CD59, HSD17B2, IKBKE, SWAP70, NFIL3, UBE2L6, RAB8B, SAMD9, LMCD1, APOD, FNDC3B, S100A9,
ASS1, PITX3, CFB, PMAIP1, HOMER1, MME, ANGPT1, AREG, HSP90AA1, HSPH1, CHI3L2, VLDLR, MT1F, TXLNA, CCNA1, PFKFB3, FABP4, EFHD1, S100A14, MAP1LC3B, RGS4, RASGRP3, SP140L, BASP1, CTBS,
RALA, ESRP1, DNAJB2, RPS27L, CLIC4, KRT15, SERPINB5, WASHC4, CA2, RNF128, ACTG2, PDZRN3, RTCA, CALB1, DDX60, GALNT3, CXCL3, SLC12A2, XAF1, EMP1, DOCK4, ADAM8, ABCA8, LPXN, TAC1,
ANXA1, SUGCT, IFIT5, TM4SF4, LYN, FMO1, PLIN2, HACD1, LEFTY1, ELF1, PTK2B, LAMC2, DNAJC6, CLIC1, BSDC1, HERC5, IFITM1, ASPN, GSDMB, PHLDA2, KRT7, BAG2, BMP7, ARHGEF2, PLSCR1

Decreased expression (248):
CEBPA, FIS1, CLU, TMSB15A, ALDH1A1, IMPA2, FGFR3, LPCAT1, CAV2, SLC6A8, DLGAP5, DCXR, KIF20A, CDC42BPB, CST3, RXYLT1, CHKB, GTSE1, TRIM28, PIN1, SPC25, HLA-DPA1, CD320, BIRC5, NT5DC2,
VWF, CAV1, ENPP2, NMU, GAA, UBE2S, ALDH2, GSTP1, TSPAN13, GSTA4, NUSAP1, FGL2, PRDX2, SLC37A4, AURKB, AP2M1, TMT1A, RERE, ALDH1A2, TMEM106C, MYO5C, CDCA3, COXFA4L2, TOP2A, KIF4A,
TCTA, AKR7A2, GNAO1, FBXO5, OIP5, KIF11, MS4A6A, APOLD1, SNRPB, WDR7, GNA11, RBM3, ACOT7, WFDC2, NAGA, H2AX, E2F8, CA9, MYCL, COQ2, TATDN2, SIRT3, MBOAT7, ACD, PIMREG,
P2RY14, SLC3A1, KIF15, LIMA1, PLK1, AURKA, SFTPA2, NEK2, KANK2, CENPX, SFTPD, HYOU1, MAGEB2, FASN, ASPM, ARPC1A, SLC25A11, CPT1A, NEIL3, PSRC1, NTS, SLC25A6, ID1, CADPS2, TBC1D16,
ADISSP, CCNB2, MRTFB, TACC3, FGFR1, CDC20, RNASEH2A, KRT1, APMAP, RXRA, PBK, MDFIC, KIF23, CD81, FBXO21, OLFM1, RNPS1, MARCHF2, PRPF8, TBCD, CHST12, TGM2, TNFAIP8, FLT1, ESPL1,
CEP68, NUCB1, MRPL12, UBE2M, ELP5, ASF1B, AP2S1, SFTPC, NRN1, NCAPG, CHMP6, RFC2, RPA3, KCNK3, SEMA3F, ATP11B, CPVL, SLIT2, FAM3C, CNNM3, DBF4, TADA2A, HPF1, CXCL9, NCAPD3,
PSMF1, RPS5, MIOS, MYBL2, SETMAR, BTBD3, SEPTIN10, NCAPD2, BCAT2, KRT18, PCGF2, CDKN3, GNAI1, DNASE1L3, MAGEA3, ADCY3, CEP55, DEPDC1, GIMAP4, DNTT, RHOB, AKAP7, GPD1L, PRKCSH, HELLS,
SPARCL1, POLE2, HMGB1, ATP5F1D, BUB1, CCNF, SLC39A6, LTA4H, TRAPPC4, SAC3D1, KIF18B, HMMR, FOXM1, SF3A2, CD302, TMEM168, EFHD2, MCM5, MAGEA12, ARMCX2, TGFB1, NUDT1, BDNF, ZNF318, ESM1,
OGFOD3, TAX1BP3, GNG10, ABCC4, MKI67, RACGAP1, POLR2L, SHCBP1, SLC27A3, HOXB2, TNS1, FBXL5, CPB1, ARL4A, MAD2L1, RAB38, FAM13A, CLEC4A, G6PD, NCKIPSD, SCAF11, TOP2B, NETO2, KIF18A, EIF4G1,
POLD2, EXOSC4, ISYNA1, ING3, CXCL13, CENPF, PLVAP, COL4A3, ADIRF, JADE1, BCL11A, DDHD2, ARG2, XK, CBR3, TMEM135, PRUNE1, PNPLA6, CD93, UBXN6, DGS2, CS, MEPCE
